Organism: Homo sapiens
Source: Harmonizome dataset LINCS L1000 CMAP Signatures of Differentially Expressed Genes for Small Molecules
Set type: small molecule perturbation
Association: gene-small molecule associations by differential expression of gene following small molecule perturbation
Measurement: gene expression by L1000 assay

Increased expression (41):
- MLF1 (myeloid leukemia factor 1)
- S100A8 (S100 calcium binding protein A8)
- ANKRD10 (ankyrin repeat domain 10)
- UCHL1 (ubiquitin C-terminal hydrolase L1)
- DNAJC6 (DnaJ heat shock protein family (Hsp40) member C6)
- MAFF (MAF bZIP transcription factor F)
- KLF6 (KLF transcription factor 6)
- MAP2K3 (mitogen-activated protein kinase kinase 3)
- CXCL8 (C-X-C motif chemokine ligand 8)
- TNFAIP3 (TNF alpha induced protein 3)
- LDOC1 (LDOC1 regulator of NFKB signaling)
- JUN (Jun proto-oncogene, AP-1 transcription factor subunit)
- PDE4B (phosphodiesterase 4B)
- CHN1 (chimerin 1)
- C5AR1 (complement C5a receptor 1)
- FOSB (FosB proto-oncogene, AP-1 transcription factor subunit)
- YKT6 (YKT6 vesicular SNARE protein)
- GADD45B (growth arrest and DNA damage inducible beta)
- VWA5A (von Willebrand factor A domain containing 5A)
- CCL2 (C-C motif chemokine ligand 2)
- DUSP3 (dual specificity phosphatase 3)
- 1060P11.3
- COL11A1 (collagen type XI alpha 1 chain)
- RELB (RELB proto-oncogene, NF-kB subunit)
- TUBB2A (tubulin beta 2A class IIa)
- VGLL1 (vestigial like family member 1)
- HMOX1 (heme oxygenase 1)
- NFKBIA (NFKB inhibitor alpha)
- CYP1A1 (cytochrome P450 family 1 subfamily A member 1)
- PPP1R15A (protein phosphatase 1 regulatory subunit 15A)
- LDLR (low density lipoprotein receptor)
- ODC1 (ornithine decarboxylase 1)
- ENC1 (ectodermal-neural cortex 1)
- RGS2 (regulator of G protein signaling 2)
- ATF3 (activating transcription factor 3)
- JUND (JunD proto-oncogene, AP-1 transcription factor subunit)
- INSIG1 (insulin induced gene 1)
- FOXO3 (forkhead box O3)
- PLAU (plasminogen activator, urokinase)
- RARRES1 (retinoic acid receptor responder 1)
- DUSP10 (dual specificity phosphatase 10)

Decreased expression (25):
DACT1 CTSH UGT2B17 JAG1 DCPH1 TYRP1 EGR2 LY96 CDH1 UCP2 TRIB1 HEBP1 TXNDC9 MYC ADA MYH10 B3GNT1 ESR1 ARMCX2 CBR3 LGALS8 ABCA1 IGF1R MATN2 RPS11

Set: BRD-A22713669_BVT 948_VCAP_6.0_h_10.0_um
